Organism: Homo sapiens
Source: Harmonizome dataset LINCS L1000 CMAP Signatures of Differentially Expressed Genes for Small Molecules
Set type: small molecule perturbation
Association: gene-small molecule associations by differential expression of gene following small molecule perturbation
Measurement: gene expression by L1000 assay

Increased expression (111):
MAPT, GAGE3, STXBP2, SEMA4C, TFF3, AVL9, PPIF, PRKCQ, MOXD1, ANKRD10, RELN, BID, SYNGR2, ALDOC, GNPDA1, TENT5A, SELENOP, HLA-DQA1, TFAP2C, SPINT1, HOMER1, KCTD5, CTSK, HMOX1, GREM1,
XIST, TWIST1, RRAGD, BCL11A, PCP4, ASS1, CLDN1, PHKB, HLA-DPA1, SLC7A8, CALML4, HSPH1, PLA2G2A, ORM1, IRF6, CA11, RAB25, PDE2A, C3, DPT, COASY, GPM6B, MMP3, CTSG, TSPAN7,
DNTTIP2, DUSP6, GPNMB, CXCL1, TWNK, HNRNPD, HSPA1A, GNAI1, FOLR1, DEFA4, HSPA6, CCND1, CEBPZ, BEX4, WDR3, GDF15, CLCA4, PRSS8, C2CD2L, KRT23, CXCL8, CLDN7, FGFR2, RXYLT1, CXCL13,
ALB, GCA, RASA4, ELANE, GTF2B, CAMP, CCL13, NOP16, UTP14A, CRABP1, TRIM2, ZNF12, DDX21, MICB, IL1R2, GRB7, AGL, STEAP1, RNMT, ZNF263, HDAC9, RSL1D1, KLHL21, GULP1, F2RL1,
NAXD, FAS, 1060P11.3, TBP, CXCL14, ADGRL1, SERPINF1, H2BC12, ESR1, FKBP1A, HLA-DQB1

Decreased expression (106):
- ACOT9 (acyl-CoA thioesterase 9)
- AEBP1 (AE binding protein 1)
- AMIGO2 (adhesion molecule with Ig like domain 2)
- ARHGDIB (Rho GDP dissociation inhibitor beta)
- ARHGEF12 (Rho guanine nucleotide exchange factor 12)
- ATF5 (activating transcription factor 5)
- ATP1B1 (ATPase Na+/K+ transporting subunit beta 1)
- ATP9A (ATPase phospholipid transporting 9A)
- AUTS2 (activator of transcription and developmental regulator AUTS2)
- C2CD5 (C2 calcium dependent domain containing 5)
- CADM1 (cell adhesion molecule 1)
- CASD1 (CAS1 domain sialic acid O acetyltransferase 1)
- CAST (calpastatin)
- CAV2 (caveolin 2)
- CAVIN2 (caveolae associated protein 2)
- CCNB2 (cyclin B2)
- CD24 (CD24 molecule)
- CD59 (CD59 molecule (CD59 blood group))
- CD81 (CD81 molecule)
- CDC20 (cell division cycle 20)
- CDH2 (cadherin 2)
- CHMP4A (charged multivesicular body protein 4A)
- CHST15 (carbohydrate sulfotransferase 15)
- CLU (clusterin)
- COL5A1 (collagen type V alpha 1 chain)
- COL5A2 (collagen type V alpha 2 chain)
- DAPK1 (death associated protein kinase 1)
- DCPS (decapping enzyme, scavenger)
- DDIT4 (DNA damage inducible transcript 4)
- DEPP1 (DEPP autophagy regulator 1)
- DHRS2 (dehydrogenase/reductase 2)
- DMD (dystrophin)
- DPYSL2 (dihydropyrimidinase like 2)
- EGFR (epidermal growth factor receptor)
- EIF5A (eukaryotic translation initiation factor 5A)
- ENG (endoglin)
- FSCN1 (fascin actin-bundling protein 1)
- FYN (FYN proto-oncogene, Src family tyrosine kinase)
- GADD45B (growth arrest and DNA damage inducible beta)
- GALNT1 (polypeptide N-acetylgalactosaminyltransferase 1)
- GLRX (glutaredoxin)
- GSTA4 (glutathione S-transferase alpha 4)
- GSTP1 (glutathione S-transferase pi 1)
- GTPBP8 (GTP binding protein 8)
- H1-0 (H1.0 linker histone)
- H4C3 (H4 clustered histone 3)
- HMGN3 (high mobility group nucleosomal binding domain 3)
- HOXB7 (homeobox B7)
- HSD17B11 (hydroxysteroid 17-beta dehydrogenase 11)
- ICAM2 (intercellular adhesion molecule 2)
- ID4 (inhibitor of DNA binding 4)
- INA (internexin neuronal intermediate filament protein alpha)
- ITPR2 (inositol 1,4,5-trisphosphate receptor type 2)
- KRT14 (keratin 14)
- KRT5 (keratin 5)
- KRT7 (keratin 7)
- LDHB (lactate dehydrogenase B)
- LGALS3 (galectin 3)
- LXN (latexin)
- LYPLA1 (lysophospholipase 1)
- MCM5 (minichromosome maintenance complex component 5)
- MEIS2 (Meis homeobox 2)
- MET (MET proto-oncogene, receptor tyrosine kinase)
- MGP (matrix Gla protein)
- MTHFD2 (methylenetetrahydrofolate dehydrogenase (NADP+ dependent) 2, methenyltetrahydrofolate cyclohydrolase)
- MYO10 (myosin X)
- NEFH (neurofilament heavy chain)
- NEFL (neurofilament light chain)
- NRIP3 (nuclear receptor interacting protein 3)
- PARP2 (poly(ADP-ribose) polymerase 2)
- PKIG (cAMP-dependent protein kinase inhibitor gamma)
- PNMA2 (PNMA family member 2)
- POLE2 (DNA polymerase epsilon 2, accessory subunit)
- PPFIBP1 (PPFIB scaffold protein 1)
- PPP2R3C (protein phosphatase 2 regulatory subunit B''gamma)
- PSIP1 (PC4 and SRSF1 interacting protein 1)
- PSMG1 (proteasome assembly chaperone 1)
- PYROXD1 (pyridine nucleotide-disulphide oxidoreductase domain 1)
- RBM34 (RNA binding motif protein 34)
- RECQL (RecQ like helicase)
- RFTN1 (raftlin, lipid raft linker 1)
- RGS1 (regulator of G protein signaling 1)
- RIN2 (Ras and Rab interactor 2)
- RNF167 (ring finger protein 167)
- RPL37A (ribosomal protein L37a)
- RPL39L (ribosomal protein L39 like)
- SERINC3 (serine incorporator 3)
- SKIC2 (SKI2 subunit of superkiller complex)
- SLC7A5 (solute carrier family 7 member 5)
- SNAP25 (synaptosome associated protein 25)
- SNHG14 (small nucleolar RNA host gene 14)
- SOX4 (SRY-box transcription factor 4)
- SPTAN1 (spectrin alpha, non-erythrocytic 1)
- SPTBN1 (spectrin beta, non-erythrocytic 1)
- SRC (SRC proto-oncogene, non-receptor tyrosine kinase)
- TAX1BP3 (Tax1 binding protein 3)
- TBL1X (transducin beta like 1 X-linked)
- TCEA1 (transcription elongation factor A1)
- TMEM50A (transmembrane protein 50A)
- TNFSF10 (TNF superfamily member 10)
- TNS3 (tensin 3)
- TOP2B (DNA topoisomerase II beta)
- VWF (von Willebrand factor)
- WASHC4 (WASH complex subunit 4)
- WWTR1 (WW domain containing transcription regulator 1)
- ZBTB38 (zinc finger and BTB domain containing 38)

Gene set: BRD-K19220233_JNK-9L_HS578T_24_h_1.11_um
